Perturbed factor: MITF (DataSet_03_168)
Organism: Homo sapiens
Source: KnockTF
Method: differential expression after knockdown or knockout of a transcription factor or cofactor; direction is not given

Most changed genes, in the source's order (500):
MATN2, HAS2, ESRP1, LYPLA1, SLC26A4, ZNF114, SACK1D, ABCB5, DYNC1I1, CDCA5, RAB32, SLC45A2, PBK, APOLD1, BIRC5, TDRD7, MAD2L1, SHCBP1, SLC19A2, NR4A3, TRIM63, CCNA2, MCM5, SERPINA3, ALDH9A1,
GCLM, KCNN2, OSGIN1, CDCA8, PI15, PRIM1, MYBL2, PLEKHF2, STX3, RGS20, RNF19B, CA8, FEN1, ESCO2, HOXD1, ALDH1B1, PHLDA2, PNLIPRP3, SPRR2D, DAAM1, CKS1B, GHR, HMGB3, NSG1, DEPDC1,
DSCC1, C21orf91, BAIAP2L2, MMP1, PLK4, PRADC1, PPARGC1A, SPINK1, ORC6, SNX8, ECT2, R3HCC1L, GINS2, CDKN3, TSPAN10, CDC45, PRC1, UCK1, HPGD, DCPH1, MZT1, CDK2, FGF14, PRR7, DLEU2,
CCNB2, RAB27A, SAE1, KIF2C, CCDC171, GPR137B, CENPA, SLC37A2, BTBD10, ITK, TEX30, UNG, SPHK1, DLGAP5, RACGAP1, MSANTD3, PGM1, ANLN, C11orf96, MCM6, IDH3A, C5orf15, UCN2, KIF23, NUSAP1,
AURKB, CLDN1, AMDHD2, HIGD1A, SEMA6A, RRM1, RAD51AP1, DIAPH3, GPR143, COXFA4L3, SNORA47, SYNJ1, P2RX4, USP1, PRKAG2, ZC3H12C, YEATS4, NCAPG, TPX2, CENPN, PPIF, RRM2, SLC25A32, GALE, DHFR,
RCHY1, MIMS1, ARHGAP11A, TK1, STIL, DEPDC1B, ASAH1, COPS8, CDC6, ORC1, C5orf22, HJURP, CHMP2B, ADM, TRAK2, SLC31A1, MICA, ADIPOR1, DONSON, DTYMK, TMEM38B, DDX39A, ATP6V1B2, GNPDA1, GNPTAB,
FYCO1, CLN6, SLC7A11, APOBEC3B, EZH2, CYB5R2, CENPU, ASF1B, TM4SF18, RNASEH2A, DCK, PMM1, METTL9, TMEM268, SOAT1, RADIL, IDI1, FAM111B, FANCI, CENPM, TRIP13, NUF2, CYRIB, SRXN1, DUSP10,
DMRT2, TCF19, SLC43A3, TRPM1, MAFF, BCL2A1, KIN, MED9, NAA50, ZFYVE16, DENR, SHTN1, ST6GALNAC3, TYMS, JPT2, AMIGO2, CENPH, SPC25, CENPL, FIGNL1, ARL6IP1, SKA3, TROAP, DDIAS, VRK1,
TIMM50, PIGW, BUB1B, RHNO1, TFPT, CBR3, RFC2, DTL, CCNE2, ZNF703, ASPM, PIP4K2A, NBL1, BHLHE41, TRMT6, PHF19, CKLF, MOAP1, IL6R, RRAGD, TOE1, ZNF367, MAD2L1BP, HMMR, KIF11,
HPS4, NARS2, CABLES1, TMX1, NRAS, CENPK, TIMM17A, RRAGC, KNL1, CKAP2, GLRX2, CCNB1, CMC2, KIF18A, GAS2L3, RFC3, SRP9, UGCG, MCM4, NDUFAF4, PRR11, ISG20, SKA1, ELF1, SYTL2,
MBP, FAM111A, HTN3, PSMD7, MASTL, FASTKD2, WDR76, CORO1C, GINS1, CIT, SLC25A40, CENPW, PRKCH, TANGO2, ETS1, UBTD2, TWF1, DCTPP1, POLR3K, CKAP2L, ATP6V1H, TLCD4, ARPC5L, RBM14, SMC2,
HEY2, GTSE1, RFC4, CRY1, NDC80, GINS3, GSR, TMEM51, NUP50, RNASEH1, SPAG5, PTPRZ1, DBF4, PTP4A1, ATP6V0D1, CEP55, PFKFB3, LBR, OIP5, EPHX4, BNIP2, CCNC, SH2B3, KIF20A, SLC35G1,
PSPC1, TNFRSF14, RNF14, ENOPH1, TMPO, RRP36, MBOAT1, LAP3, PITPNB, CDKN2C, ABRACL, ILKAP, PIP4K2C, TTC19, GCNT2, CD83, CHEK1, ATAD2, GYG2, SLC25A24, DLST, STON1, SVIP, MCMBP, MSH2,
RNLS, AIFM2, PSEN2, C4orf46, ARL4C, CHCHD3, COL15A1, SLC25A33, SNORD17, KANK1, MFSD1, CHAC2, GJB1, POLE2, TNFAIP3, NUDT15, CAPZA2, AFG3L2, ST3GAL6, UBE2S, DEK, UBE2T, STK17A, IPO11, FOS,
NRBF2, MRPL37, UBE2J1, DDX46, SFXN1, MED10, UPP1, SPAG1, MMGT1, REEP5, VBP1, ETF1, TMEM67, NAV2, PSMG3, TEX10, NUDT1, C8orf33, SLC27A3, USP12, CTPS1, LACTB2, AIDA, OR5H1, TIMM10,
QDPR, MCTP1, CEBPD, TTYH2, VEPH1, CHAF1B, TIPIN, ARL6IP6, SLITRK6, RPA2, PELO, BBS5, GFM1, RAD18, MITF, POLE, ERI1, LRAT, PARN, UGDH, NCAPH, CARHSP1, GMPR, SLC35G2, SAR1B,
FMR1, DUSP3, AMD1, ZNF697, E2F3, FEM1B, PMAIP1, POLA2, ORC5, FZD6, FBXW5, ERCC6L, SKA2, CDCA2, MCM7, H2AX, TPGS2, ESPL1, BCL2L12, CDC25A, CBFB, DUSP12, KBTBD2, CERK, TMEM70,
CYB5R4, MTFR2, MET, CENPE, FNIP2, PERP, ZWINT, PARPBP, RBBP7, CCDC25, GPN2, RAD51, PLSCR1, UBR7, CASP9, LYSET, CDC42EP3, ALYREF, HES6, FKBP3, ISCA1, ACADM, SNRPD1, KIF4A, EXO1,
CHCHD6, VPS26A, MYO19, DERA, PCMT1, NUP155, SWAP70, RFC5, MFSD11, BARD1, HRK, EZR, SLC3A2, IDH1, CISD2, CDC16, CFAP20, EIF4E, UCHL3, POLR2D, SKP2, MCAM, RASD1, PPP5C, PRPS2,
FIP1L1, STOM, ZNF622, G3BP1, STK26, ZNHIT3, RAB21, CDK1, CITED1, EPS8, GPAT4, MELK, LOC100127888, POLE3, KCNH1, HAT1, ALG14, RNF4, MTMR2, SLBP, NXT1, UBL3, HUS1, STX7, MYBL1
